Organism: Homo sapiens
Source: Enrichr library RummaGEO DrugPerturbations 2025
Set type: genes differentially expressed after treatment with a drug or compound
Resource: https://rummageo.com/

Up-regulated or higher (1053):
AADAT, AAK1, AARD, ABCA4, ABCB10, ABCC3, ABCC4, ABCG1, ABCG2, ABHD17C, ABHD4, ABHD6, ABLIM3, ABTB3, ACHE, ACOX1, ACOXL, ACSF2, ACSL1, ACSM3, ACSS1, ACSS2, ACSS3, ACTA2, ACTG2,
ACYP2, ADAM12, ADAM22, ADAM9, ADAMTS9, ADAMTSL4, ADARB1, ADCY5, ADCY6, ADD3, ADGRE2, ADGRF1, AHCYL1, AIG1, AJUBA, AK2, ALAS1, ALDH18A1, ALDH1A2, ALDH1A3, ALDH1L2, ALDH3B1, ALDH5A1, ALDH7A1, ALPP,
ALS2CL, AMOT, ANAPC16, ANGPTL4, ANKH, ANKIB1, ANKMY2, ANKRD13A, ANKRD6, ANKS6, ANTXR1, ANXA1, ANXA2, ANXA3, ANXA8L1, AP3B2, APBB1IP, APLP2, APOBEC3B, APOL2, APOL6, APP, APPL2, AQP3, ARHGAP18,
ARHGAP9, ARHGDIB, ARIH2, ARK2C, ARL15, ARL4C, ARL6IP5, ARPIN-AP3S2, ARRB1, ARRDC4, ARV1, ASAH1, ASB9, ASNS, ASPH, ASS1, ATL1, ATP1A4, ATP1B1, ATP2B4, ATP6V0A4, ATP6V1B1, ATP7B, ATP8A1, ATP9A,
ATRAID, ATXN10, ATXN7, AUTS2, AVPI1, B2M, B3GALNT2, B3GNT3, B4GALT1, B4GALT4, B4GALT5, BACE1, BACE2, BAG1, BAIAP2L1, BAMBI, BASP1, BAZ1B, BCAS1, BCAT1, BCL6, BCLAF3, BDKRB2, BEND7, BEX3,
BHLHE40, BHLHE41, BID, BLACAT1, BLCAP, BLNK, BLTP3A, BMP1, BPGM, BPIFB1, BRD10, BRWD3, BTBD3, BTC, BTG2, BUD31, BZW2, C1orf115, C1orf116, C2orf72, C3, C4A, C6orf132, CACNA1D, CALD1,
CAMK1D, CAMK2D, CAMK2G, CAMK2N1, CAPN2, CAPN8, CASP4, CASP7, CAVIN1, CCDC33, CCN2, CCNJL, CD109, CD24, CDC42BPA, CDC42EP3, CDH5, CDIN1, CDK13, CDKL5, CDR2, CDYL, CDYL2, CEACAM5, CEACAM6,
CEACAM7, CENPV, CEP63, CHAD, CHKA, CHMP1B, CHST11, CHST3, CKMT1A, CKMT1B, CLDN1, CLDN15, CLEC3A, CLIC5, CLIP1, CLMN, CNDP2, CNGA1, CNST, CNTNAP2, COA1, COG2, COL16A1, COL17A1, COL4A5,
COL4A6, CORO2A, COXFA4L3, CP, CPE, CPEB4, CPZ, CRACR2A, CRCP, CREB3L2, CREBL2, CREBRF, CREG2, CRIM1, CRISPLD2, CROT, CRTAP, CRYGN, CSGALNACT1, CSTB, CTDSPL, CTNNB1, CTSH, CTSL, CXCL16,
CXCL17, CXCL8, CYB5A, CYB5R1, CYP1A1, CYP1B1, CYP2U1, CYP4B1, CYP4V2, CYP51A1, CYRIA, CYRIB, CYTH3, DAB2, DAPK2, DAPP1, DDIT4, DDX47, DDX60, DDX60L, DEFB1, DENND2B, DENND2C, DENND2D, DEPP1,
DGAT2, DHRS2, DIDO1, DIO2, DIP2B, DNAH11, DNAH5, DNPEP, DOCK11, DOCK5, DOP1B, DPP4, DRAM1, DSE, DTX3L, DTX4, DUSP10, DUSP16, DUSP4, DYRK2, DZIP1L, EDARADD, EDEM1, EEF1A1, EEF1AKMT3,
EEF2K, EFNA1, EFNB2, EGFR, ELF3, ELF5, ELFN2, ELL2, ENAH, ENC1, ENTPD1, ENTPD3, EPAS1, EPB41L1, EPB41L4A, EPHX1, ERAP1, ERC2, ERMARD, ERMP1, ERP27, ETFA, ETS2, ETV6, EVX1,
EXPH5, EYA2, EZR, F3, FAM107B, FAM110C, FAM13A, FAM169A, FAM174B, FAM81A, FAM89A, FAT1, FBLN1, FBXO32, FERMT1, FEZ2, FGD3, FGD6, FGFBP3, FGFR2, FGG, FHDC1, FHL2, FIGNL1, FJX1,
FKBP14, FKBP9, FLVCR2, FN1, FNDC3B, FOXN3, FOXO4, FSTL1, FSTL4, FTH1, FUCA1, FUT3, FUT9, FXYD5, FYN, FZD5, GABARAPL1, GABBR2, GABRP, GAD1, GALNT10, GALNT12, GALNT14, GALNT2, GALNT6,
GATAD1, GATM, GBP1, GCNT1, GCNT4, GDE1, GDPD5, GFOD1, GGCT, GGCX, GIPR, GJA5, GLB1, GLDC, GLMN, GLP2R, GLYAT, GLYATL2, GM2A, GNE, GNG4, GNS, GOLGA8N, GOLM1, GPNMB,
GPR137B, GPR143, GPR78, GPRC5A, GPRC5B, GPRIN3, GRAMD2A, GRAMD2B, GRB7, GRHL1, GRHL3, GRK5, GSTA4, GTF2I, GTF2IRD2B, GUSB, GXYLT2, GYG2, H2AC6, H2AZ2, HADH, HCAR1, HCAR2, HEG1, HERC3,
HERPUD1, HERPUD2, HEXA, HEXB, HIPK1, HLA-B, HLA-C, HMGCS2, HMOX1, HOMER2, HPS3, HS6ST2, HS6ST3, HSBP1L1, HSPB8, HTR1D, HTRA1, HUNK, HUS1, HYKK, ICAM1, IDH1, IER5, IFFO2, IFI6,
IFIH1, IFIT1, IFIT2, IFIT3, IFIT5, IFNGR1, IFT172, IFT57, IGDCC4, IGF2BP3, IGF2R, IGFBP3, IGFBPL1, IKZF4, IL15, IL15RA, IL1R1, IL1RAPL2, IL6, INAVA, ING4, INHA, INPP4A, IRF1, IRF2BP2,
ITGB6, ITGB7, ITM2C, ITPR1, ITPRIP, ITPRIPL2, JCAD, JPH2, KANK1, KAT2B, KCNG1, KCNK15, KCTD12, KDELR2, KIAA1217, KIF13B, KLF5, KLHDC2, KLHL5, KRT4, KRT7, KRT71, KRT80, KRT81, KRT86,
L1CAM, L3HYPDH, LACTB2, LAMB1, LAMC1, LAMC2, LANCL2, LDAF1, LDAH, LDLR, LGALS3, LGALS3BP, LGI2, LHFPL5, LIMA1, LIMCH1, LIMK2, LIN7A, LITAF, LMBRD1, LMO7, LOC102724023, LOC102724428, LPCAT3, LPGAT1,
LRATD1, LRP11, LRP2, LRRC37A3, LRRK1, LRRN2, LSM14A, LUZP1, LXN, LY6G5B, LYPD6B, LYRM1, LYSMD2, LYST, MAB21L4, MALL, MAML2, MAOA, MAP1B, MAP3K5, MAP3K8, MAP7, MAPK13, MAPK4, MARCHF8,
MARCKS, MATCAP2, MATN2, MBNL3, MCCC1, MCIDAS, MCL1, MCTP2, MEIS2, MFSD1, MFSD6, MICAL2, MINAR1, MITF, MLEC, MOB3B, MOCS1, MOSPD1, MPC1, MPG, MPZL2, MRAS, MRPL32, MRPS18B, MRPS24,
MSI2, MSX2, MTARC1, MTARC2, MTFR1L, MTHFD1L, MTR, MUC1, MUC20, MUC3B, MX1, MYCL, MYD88, MYLIP, MYLK3, MYO18A, MYO1B, MYO1E, MYORG, MYPN, NABP1, NANOS1, NAV1, NAV2, NCEH1,
NDRG1, NDRG2, NECTIN4, NEDD9, NFRKB, NHS, NIBAN1, NIPSNAP2, NIPSNAP3A, NLRC5, NME6, NMNAT2, NPAS2, NPL, NQO1, NR3C1, NRP1, NRP2, NT5E, NTN4, NTPCR, NUAK2, NUFIP2, OAF, ODAPH,
OPN3, OPTN, OTULINL, P2RY1, P2RY2, P3H2, P4HA2, PABPC1, PABPC4, PACRG, PADI2, PALM2AKAP2, PALS2, PARP14, PARP9, PBX1, PCDH1, PCSK6, PCTP, PDE4B, PDE4D, PDE9A, PDGFC, PDIA5, PDIA6,
PDK4, PDLIM1, PDLIM5, PDXDC1, PDZD2, PDZRN3, PEA15, PEG10, PET117, PEX3, PFKFB2, PGCKA1, PGM1, PGM2, PHACTR2, PHF10, PHGDH, PHLDB2, PI4K2A, PITPNM2, PIWIL4, PLA2G2F, PLAU, PLBD1, PLEKHA2,
PLEKHG1, PLEKHG4B, PLEKHS1, PLPP3, PLS3, PLXNA2, PMEPA1, POF1B, POFUT1, POGLUT1, POGLUT3, PON2, PPARG, PPARGC1B, PPFIBP2, PPP1R12B, PPP1R14C, PPP1R3B, PPP1R9A, PPP2R2B, PPP2R3A, PPT1, PRDX4, PRDX5, PRICKLE1,
PRICKLE2, PRKCA, PRKD1, PRKD2, PRKD3, PRKG1, PRNP, PRSS16, PRXL2A, PSME1, PSPH, PTCH1, PTPN3, PTPRB, PTPRJ, PXDC1, PXYLP1, PYGL, PYGO1, QARS1, QDPR, QKI, QPCT, QPRT, QRSL1,
RAB15, RAB20, RAB29, RAB4A, RABGAP1L, RABGEF1, RAI14, RALB, RAPGEF2, RAPGEF5, RAPH1, RASGEF1A, RASL11A, RASSF2, RASSF3, RBM47, RBMS1, RBMS2, RCAN1, RCN1, RETSAT, REXO2, RFC2, RFT1, RFTN1,
RGS10, RGS16, RGS2, RHBDL2, RHOA, RHOBTB1, RHOBTB2, RHOU, RHOV, RILPL2, RIN2, RIPK4, RNASEH1, RNASET2, RND3, RNF114, RNF141, RNF144B, RNF145, RNF157, RNF169, RNF170, RNF19A, RNF207, RNLS,
ROBO1, RPL22L1, RPS6KA2, RRAGD, RUNX1, S100A10, S100A11, S100A14, S100A8, S100A9, S100P, S1PR3, SACK1A, SALL4, SAMD4A, SASH1, SBDS, SCARA3, SCCPDH, SCD, SCD5, SCGB1D1, SCNN1A, SCPEP1, SCRN1,
SEC14L2, SEC14L3, SEMA3E, SEMA5A, SEMA6D, SEPTIN8, SERINC5, SERPINB1, SESN3, SFMBT2, SFTPA2, SGCE, SH2D4A, SH3BP5, SH3KBP1, SH3TC2, SH3YL1, SHFL, SHROOM4, SIAE, SIGLEC5, SIRAL2, SIRT5, SLC11A2, SLC17A5,
SLC1A3, SLC22A23, SLC22A5, SLC25A20, SLC25A37, SLC27A2, SLC2A12, SLC31A1, SLC31A2, SLC35F6, SLC38A1, SLC39A10, SLC41A1, SLC44A1, SLC44A3, SLC49A4, SLC4A4, SLC4A8, SLC6A17, SLC7A6, SLC8A1, SLC9A2, SLCO3A1, SLCO4C1, SLPI,
SLTM, SMAD3, SMAGP, SMARCA1, SMIM11, SMURF1, SNAI2, SNAP29, SNRPN, SNTB1, SNURF, SNX29, SOAT1, SOD2, SORL1, SOWAHB, SOWAHC, SOX13, SOX2, SOX9, SP6, SPTBN1, SRGAP2, SRI, SRPK1,
SRPRB, ST3GAL4, ST3GAL5, STAG3, STAT3, STEAP3, STEAP4, STK17B, STK38, STK39, STOM, STON1, STRA6, STRADB, STS, STX11, STXBP6, STYXL1, SUCLG2, SULF2, SUMF1, SUMF2, SUSD1, SUSD6, SVEP1,
SYBU, SYNE3, SYNM, SYNPO, SYPL2, SYT15B, SYT16, SYT17, TAB3, TACC1, TACSTD2, TAF5L, TAGLN, TANC2, TAPBP, TARBP1, TBC1D2B, TBC1D8, TBL2, TBX3, TCAIM, TCEA3, TCF7L2, TCHHL1, TCIM,
TCP11L1, TDRD1, TEAD1, TENT5A, TFAP2C, TFB2M, TFDP2, TFG, TFPI2, TGFA, TGFB2, TGFBI, TGM2, THEM4, TIGD2, TIMMDC1, TIMP3, TJP2, TLCD2, TLE2, TLE6, TM7SF3, TMBIM1, TMC5, TMC7,
TMCC3, TMED4, TMEM139, TMEM165, TMEM243, TMEM248, TMEM254, TMEM45B, TMEM59, TMEM60, TMEM63A, TMEM63C, TMEM86A, TMEM97, TMOD1, TMOD2, TMPRSS2, TMPRSS4, TMSB4X, TNFAIP2, TNFAIP8, TNFRSF19, TNFRSF21, TNFSF15, TNS1,
TNS3, TOMM20, TOR1AIP2, TOX4, TP53BP2, TP53INP1, TPM1, TRABD2A, TRAFD1, TRAK1, TRAM1, TRIM14, TRIM16, TRIM2, TRIM4, TRIM56, TRIM63, TRPV1, TSC22D2, TSC22D3, TSPAN2, TSPAN5, TSPAN6, TTC9, TUFT1,
TUSC3, TXNDC5, TYW1, UBA7, UBD, UBE2J1, UBE2L6, UBE2QL1, UBFD1, UBL3, UGT1A6, UGT8, ULBP2, UPK1A, UPK2, UPK3A, UPK3B, UPP1, UROS, USP40, UST, VAMP8, VAT1L, VEGFA, VGLL1,
VGLL3, VIPR1, VOPP1, VPS41, VSIG10, VSIR, VTCN1, WARS1, WASHC2C, WDR27, WDR72, WLS, WSB2, WWC3, WWTR1, XAGE2, XPNPEP1, XYLT1, YKT6, ZBTB18, ZBTB7C, ZC3H12C, ZDHHC3, ZFP36L1, ZFP36L2,
ZFTA, ZIM3, ZKSCAN1, ZMAT3, ZNF17, ZNF175, ZNF197, ZNF22, ZNF3, ZNF304, ZNF367, ZNF394, ZNF415, ZNF488, ZNF528, ZNF610, ZNF641, ZNF704, ZNF706, ZNF716, ZNF727, ZNF740, ZNF774, ZNF789, ZNF827,
ZNF888, ZNFX1, ZNRF3

Down-regulated or lower (668):
SLC39A8, ITGA6, PPP1R10, STC2, ANP32A, PODXL, LOXL4, MAST4, NAT8, ENTPD8, ATXN7L3B, COX6C, DHTKD1, FMN1, HSDL1, KLC1, IFT56, SPART, IRX3, MALRD1, LSM8, CADPS2, RIPOR3, TIMELESS, PAXIP1,
LMNB1, TFF1, SPATA17, LAP3, JAK1, GDNF, BST2, DTNA, ANXA7, DCAF16, LONRF2, CCNB2, SAP18, SFXN3, LMBR1, SLC25A15, AMZ1, SLC6A4, AREG, CASP2, NEB, KCNJ8, TMEM150C, NPNT, PHF13,
TSPYL5, SMIM14, RAB30, TUBB8, PSMD2, CFH, ELOVL2, ST8SIA6, HSPA8, SFXN2, BOD1, RAPGEFL1, DYNLL1, CCDC136, TRIM36, MGST3, MED13L, MED18, SMARCE1, ZNF778, SPDYE2, STMN1, TRIM24, ISOC1, PLXDC2,
FARP1, DNAJB6, NOS1AP, CT83, LYN, VANGL1, MRFAP1, ATXN1, UFD1, ACTL8, CTSV, RINT1, DCAF4, C14orf132, CISH, BICD1, COCH, ESR1, ADIPOR2, MUC16, HOXA10, DLC1, LDOC1, CKS1B, CASS4,
KMT2E, GALM, PPFIA1, TSG101, EPHA6, ADAMTSL2, MEST, TYMS, SYT10, SCUBE2, HMGB2, VAV3, TOR1A, TXN2, FAM177A1, PSMC2, ABAT, SIAH2, ZFHX3, ARMC10, ATP2A2, TES, AFF3, SEMA3C, GPRIN1,
SYPL1, RGS12, TMEM164, TMEM14A, FHIP1A, MYL12B, SHH, ATP8B2, UBE2L3, ERCC6L, UBE2Z, ST8SIA4, NALF1, NXNL2, ZC3HC1, EPS15L1, NOM1, AGR2, LCMT2, PCDH10, HMCN1, ADCY1, DSCAM, HNRNPM, PCDHB8,
OSTF1, STRBP, EXOSC10, PPP1R3C, TPD52L1, CAV2, SGMS1, DNAAF1, BMERB1, DDX10, RET, AP2B1, TNFSF13, NCAPG2, SLITRK6, MYOF, RERG, KLHL36, PPM1K, HLA-DQB2, HLA-DRB1, OLFML2A, PTMA, NSD2, COMMD3,
RRAGA, DPF2, SNF8, PPP3CA, ADAMTS19, PYDC1, SSBP1, SEPHS2, PGR, PDIA4, COL6A1, C1orf226, CRMP1, NR4A2, PREX1, GEMIN2, GJB2, P2RX7, KPNA2, NAB2, UBE4B, ACAD11, FZR1, ELP2, DNMT3A,
EPB41L2, PTTG1, LMX1B, GPR139, CHD6, MKX, KCNK2, GRIK3, DCAF6, SYTL4, PHGDH, TGFB3, MRTO4, SLC7A2, BNIP3, ELOF1, ST6GAL1, B3GALT5, NRCAM, PLCB4, RNF32, PCGF3, STUM, FREM2, TMEM209,
FAM234B, RAB31, PCBP2, GTF3C6, ZNF300, UBE2N, CXCL12, WASL, RPRD2, GNB1, SYNPO2, CENPN, PIM2, NDUFB2, PLEKHB1, CEP104, RHOBTB3, SLC6A14, CDC123, PRTFDC1, GATA6, TLE1, GLRX3, NKAIN1, CAV1,
GPR68, PI15, SDK2, PCDHB16, TCAF1, RTCA, NPY1R, DSPP, SPANXA2, DEPTOR, C5AR2, COL3A1, CHD4, PPP2R5D, HEY2, NOP14, CMC2, POT1, AURKA, ARMCX2, MXRA7, BMP5, SPAG5, GSE1, LURAP1L,
AK7, ARHGEF26, IGFBP4, NEK9, PCDHA6, MEAF6, TAF3, POLR1D, GINS2, MUC5B, RASGRP1, FBXL5, DFFA, RAC2, ODF2, IFRD1, MNX1, UBE2F, OTUD6B, SPTSSB, METTL4, UBAP2, ARHGEF35, XRCC2, ZNG1E,
MYB, SKA3, CD9, TNFRSF14, ACTR3B, SHISA2, DNAJC14, ZSWIM5, CDH18, USP32, RHBG, NES, PCYT1A, IPO9, SH3BGRL, SMARCC2, RFWD3, MGAT5, PKN1, SACK1D, MSMB, FILIP1L, MUSK, ITPRID2, TBCA,
SLBP, PSMD1, ZBTB2, ERBB4, SLC24A3, CDCA3, SLC25A30, FOCAD, CLDN22, KNDC1, CCN5, NEMP1, CDK5RAP2, KIFBP, GALNT15, KALRN, PLEKHH2, AOX1, RAB11FIP1, GATA4, STMP1, MACF1, FAM53C, OLFML3, PKIB,
UBE2E2, CRABP1, CAMTA1, SKIDA1, KIF1B, ZWINT, EZH2, SRPK2, MBOAT1, ING3, SLC25A21, KLK12, NEK3, CA2, SF3B3, NSDHL, ST6GALNAC2, MXRA5, WIPF1, SPATA13, UBE3C, ELMO2, RACGAP1, DIRAS1, STIM2,
H4C15, PSMA3, RBM33, BRINP2, MRFAP1L1, PCDHGB5, TMEM26, DNALI1, TRPS1, AMIGO2, POLA2, SLC35E2B, ZNF783, MTSS1, ZMYND11, RMND1, SMTNL2, CHN1, PCED1B, TEX14, KLK6, SLC4A10, TNPO3, SLC1A2, EXOC4,
NMNAT1, CENPI, ANXA6, CA12, XRCC6, TMTC2, ARHGEF28, NREP, CCT5, MMP16, RNF24, PCDH7, ATF7, PHF21A, MICB, TMED8, CALCR, DCPH1, LRIG1, SDC4, VAMP3, MYBL1, DIXDC1, NCKAP5, OLFM1,
IRS1, STIP1, CMBL, PCP4, NBPF1, CENPH, ARL3, PROCR, NRBP1, COL21A1, DENND5A, RIOX1, B3GALNT1, MCM10, TUBA1A, CD22, SPMIP5, CEP112, CHEK2, ABLIM2, KATNAL1, KIF2C, NRG3, CYREN, CLASP1,
MAGEA8, CELSR2, CCNB1, PLXNA4, SPATS2, PXMP2, GPC6, SLC39A6, BMP4, MICA, GMPR, PCNA, NUP93, MTPN, POC1B, MEIS1, PLEKHG2, SCIN, STAM, SEMA3D, RBM28, AHNAK2, IRF6, CHCHD3, ORMDL2,
CFDP1, KLHL27, MNAT1, TET2, TPBG, PSMD7, RAB13, B4GALNT1, NMD3, ZNF703, SPATA9, PIP4K2A, RBM24, MRPL20, ELAPOR1, UFC1, RGS22, PSMD11, DNAJC12, FBXO42, ELOVL5, CARD8, MBTPS1, CCT7, PARK7,
AHSA1, PKP4, RNF4, B3GNT6, NDUFV2, GALNT11, AMFR, CUL1, CDCA8, IGSF1, BMPR1B, ACOT2, CBFA2T3, KCP, C6orf141, AGK, PLCXD3, LDLRAD4, PRC1, TOB1, TIFA, TENT5B, KLF6, BAG3, NUB1,
CNOT4, KLHDC10, TBC1D9, BCL9, SH3PXD2B, CCDC170, SOCS2, GREB1, FKBP4, METAP1, FUT8, SYNE1, PNMA1, SLITRK4, POLR3GL, MAT1A, GPR157, ID2, FGFRL1, SORCS1, RGL3, PCDHGA5, TPM3, PPP2R2C, GPR37,
EMC1, ZG16B, NELFCD, INKA2, THSD4, PRSS23, ARMCX6, PTPN21, TTC39A, SYTL5, AP1G1, KRT13, RAB37, CCT3, STAT6, ATXN7L1, ESYT1, SERPINA5, DBNDD2, SULF1, POLR1B, EVL, JAK2, SND1, TBX20,
STC1, PBX3, MAPT, SEMA3A, ABHD2, FOXA1, SLC35B4, TMEM64, PDGFRL, METTL2B, ADD1, CHPT1, TGIF2, DOK4, MYL12A, GPN3, DNAJC1, PRAME, ARMC9, OCIAD2, RHOF, HMGB1, HIP1, DDX23, COL9A3,
PRPF4, ADAM2, PCSK9, LYAR, ORC5, KNSTRN, SRP54, TOMM5, EIF4A1, PLOD2, CDH26, ATG16L1, EHD2, GLRA3, WDR59, SDHB, HIPK2, HDAC1, MKRN1, CDSN, SERPINA3, IFT22, CIPC, ARMCX3, HECW2,
PIP4K2C, RBL2, PAPSS1, TEAD2, FOSL2, TRIP13, CUX1, KCNK6, YWHAH, RAB34, GCC1, COPG2, MEIOC, DCLK1, E2F6, AGR3, CAPZB, XBP1, PDZK1, PAPSS2, DYNC1LI1, IGF1R, PPM1G, ITM2A, UBA5,
PTS, OAZ2, USP18, CLSTN2, FIGN, ID4, DCDC2, MB21D2, JARID2, NUP205, CEP41, UGDH, TENM3, SLC9D1, PCDHB5, UGT2B15, GFRA1, PPP1R1C

Set: GSE164529 0 V 3 TAMOXIFEN HUMAN
Study: GSE164529
